Organism: Homo sapiens
Source: Enrichr library LINCS L1000 Chem Pert
Set type: genes differentially expressed after treatment with a drug or compound
Resource: https://clue.io/

Up-regulated or higher (144):
ABCA5, ABCD3, ABHD5, ABR, ACTG1, ADAMTS7, ADH5, ADRA2A, ADSL, AFF1, ALG8, ALMS1, AMDHD2, APAF1, APMAP, APOC4, APOE, APOOL, ARHGAP19, ARHGAP22, ARHGAP33, ARHGAP35, ARSD, ASAP3, ASGR2,
ASRGL1, ATP5MJ, ATP6V0A1, BBC3, BCL7C, BIRC5, BNIP3, BTBD2, C1orf116, CACNA1I, CALU, CAPN10, CARMIL1, CBLL1, CCKBR, CCL17, CCL18, CCL25, CCND2, CCNF, CCR9, CD44, CD80, CDC14B, CDH3,
CEP104, CHKB, CHRDL1, CLEC4A, CLN8, COLQ, COPS7B, COPS8, CPD, DGCR11, DLEC1, DNAH17, DNAH6, DYRK2, DYSF, EI24, ELF5, EN1, FAIM, FBXL12, FUBP1, GABRB3, GGCX, GJB3, GOLGA1,
H2BC4, HEY1, HIC2, HLA-DRA, HNF4G, HOMER2, HUNK, HUS1, IARS2, ICMT, ID3, ID4, IDH3A, IGHM, IL13RA1, IL17RB, IL22RA1, IL27RA, INKA2, ITGA4, ITGA7, ITGA8, ITGB5, ITGB6, JAG2,
KRT12, LAP3, NOTCH1, NOX4, NPBWR2, NPRL3, NR0B1, NR4A3, ODR4, OGFRL1, OXA1L, P2RY14, P2RY2, PAGR1, PAX4, PDX1, PLCE1, PNP, PPP2R5D, PRB1, RAD50, RARB, RBCK1, RELB, RPL37,
RRP12, SMYD3, SOS2, SZRD1, TAF1A, TALDO1, TANC2, TAX1BP1, TCTN1, TM4SF1, TMEM230, TRIM44, TSKU, UBQLN2, UTP14A, ZNF821, ZNF83, ZWILCH, ZWINT

Down-regulated or lower (87):
- DNAH3 (dynein axonemal heavy chain 3)
- DUSP3 (dual specificity phosphatase 3)
- IFT81 (intraflagellar transport 81)
- HLA-DRB6 (major histocompatibility complex, class II, DR beta 6 (pseudogene))
- CHL1 (cell adhesion molecule L1 like)
- HRH4 (histamine receptor H4)
- CARD10 (caspase recruitment domain family member 10)
- CUL9 (cullin 9)
- STAT3 (signal transducer and activator of transcription 3)
- CYB5B (cytochrome b5 type B)
- RRN3 (RNA polymerase I transcription factor RRN3)
- HAUS7 (HAUS augmin like complex subunit 7)
- CHN2 (chimerin 2)
- HLTF (helicase like transcription factor)
- PLXND1 (plexin D1)
- RFX5 (regulatory factor X5)
- DCAF7 (DDB1 and CUL4 associated factor 7)
- EED (embryonic ectoderm development)
- RECK (reversion inducing cysteine rich protein with kazal motifs)
- ELAC2 (elaC ribonuclease Z 2)
- CD86 (CD86 molecule)
- HEBP1 (heme binding protein 1)
- ETF1 (eukaryotic translation termination factor 1)
- PRC1 (protein regulator of cytokinesis 1)
- HRH3 (histamine receptor H3)
- CCDC81 (coiled-coil domain containing 81)
- RPA1 (replication protein A1)
- HLF (HLF transcription factor, PAR bZIP family member)
- ESS2 (ess-2 spliceosome associated protein)
- SATB1 (SATB homeobox 1)
- CTBP2 (C-terminal binding protein 2)
- COPB2 (coat protein complex I subunit beta 2)
- UBE2J1 (ubiquitin conjugating enzyme E2 J1)
- CTTN (cortactin)
- ETV5 (ETS variant transcription factor 5)
- PQBP1 (polyglutamine binding protein 1)
- GFPT1 (glutamine--fructose-6-phosphate transaminase 1)
- CMPK1 (cytidine/uridine monophosphate kinase 1)
- BHMT2 (betaine--homocysteine S-methyltransferase 2)
- PLEKHM1 (pleckstrin homology and RUN domain containing M1)
- ZNF839 (zinc finger protein 839)
- HAVCR1 (hepatitis A virus cellular receptor 1)
- AP1M2 (adaptor related protein complex 1 subunit mu 2)
- GAPDH (glyceraldehyde-3-phosphate dehydrogenase)
- CFLAR (CASP8 and FADD like apoptosis regulator)
- FOXG1 (forkhead box G1)
- EXT1 (exostosin glycosyltransferase 1)
- PRDM14 (PR/SET domain 14)
- NRAS (NRAS proto-oncogene, GTPase)
- MAPKAPK2 (MAPK activated protein kinase 2)
- ABCA1 (ATP binding cassette subfamily A member 1)
- KLHL21 (kelch like family member 21)
- CCND3 (cyclin D3)
- FEV (FEV transcription factor, ETS family member)
- MTMR1 (myotubularin related protein 1)
- ANXA11 (annexin A11)
- PSIP1 (PC4 and SRSF1 interacting protein 1)
- CDC45 (cell division cycle 45)
- DTNA (dystrobrevin alpha)
- PTH (parathyroid hormone)
- APOA1 (apolipoprotein A1)
- NGRN (neugrin, neurite outgrowth associated)
- EHD3 (EH domain containing 3)
- DUSP7 (dual specificity phosphatase 7)
- CD247 (CD247 molecule)
- ADA (adenosine deaminase)
- TSR3 (TSR3 ribosome maturation factor)
- CREM (cAMP responsive element modulator)
- BTC (betacellulin)
- CCDC28B (coiled-coil domain containing 28B)
- CCNF (cyclin F)
- ATF6 (activating transcription factor 6)
- DLG1 (discs large MAGUK scaffold protein 1)
- ARFRP1 (ARF related protein 1)
- GABBR1 (gamma-aminobutyric acid type B receptor subunit 1)
- ADGRL2 (adhesion G protein-coupled receptor L2)
- RNF34 (ring finger protein 34)
- RANBP9 (RAN binding protein 9)
- NUP153 (nucleoporin 153)
- CPNE3 (copine 3)
- BPESC1 (blepharophimosis, epicanthus inversus and ptosis candidate 1)
- ACAA1 (acetyl-CoA acyltransferase 1)
- BZW1 (basic leucine zipper and W2 domains 1)
- DNAJC7 (DnaJ heat shock protein family (Hsp40) member C7)
- ADK (adenosine kinase)
- DUSP6 (dual specificity phosphatase 6)
- GPR18 (G protein-coupled receptor 18)

Set: CPC006 HT115 6H-cay10618-10.0
